Organism: Homo sapiens
Source: Harmonizome dataset Tahoe Therapeutics Tahoe 100M Perturbation Atlas
Set type: drug perturbation
Association: gene-drug perturbation associations by differential expression of gene following drug perturbation
Measurement: gene expression by RNA-seq

Increased expression (100):
DCBLD2 CTNNB1 H1-0 DSPP HNRNPA2B1 MYH9 EIF4G2 NPM1 HSPA8 SPTBN1 AHNAK STAT1 PPP1R15A WWOX HSP90AB1 STT3B ITGB1 PCLO NCKAP1 SYNE2 PMEPA1 IMMP2L LUC7L3 BCL2L1 SDC4
NKD1 PRELID2 EIF4A2 TOP2B B4GALT5 VCL BHLHE40 NAMPT RPS3 HSP90B1 SKAP2 ZNF292 SDK1 DOCK4 RPL14 KDM3A EIF3A HIVEP2 PTPRN2 CTNND1 TBC1D5 NKTR FHIT RAD21 RPS6
SNX9 AFDN SUCO OSBPL10 DST PLAUR GSK3B TMA7 MYO5B PARD3B UBQLN1 NR1D2 MACC1 ANKRD12 ARHGEF12 ANK3 PUM2 XPO1 VMP1 FAM3C NEDD4L XRN2 MED13L TRIM44 UBR5
ZFP36 CTNNA2 LAMP2 MKI67 KDM7A MYO10 ARRDC3 MARCHF6 DYRK1A CDCP1 KAT6A MACF1 RBM39 YAP1 FHIP1A NONO ARFGEF2 ELF2 SET FAR1 ACTN4 SFTPA2 DSCAM GPRC5A AKAP12

Decreased expression (100):
- PTMA (prothymosin alpha)
- FTH1 (ferritin heavy chain 1)
- FTL (ferritin light chain)
- PABPC1 (poly(A) binding protein cytoplasmic 1)
- TMSB10 (thymosin beta 10)
- DLG1 (discs large MAGUK scaffold protein 1)
- PKM (pyruvate kinase M1/2)
- NDRG1 (N-myc downstream regulated 1)
- EGR1 (early growth response 1)
- NFAT5 (nuclear factor of activated T cells 5)
- S100A6 (S100 calcium binding protein A6)
- PPDPF (pancreatic progenitor cell differentiation and proliferation factor)
- SCD (stearoyl-CoA desaturase)
- IARS1 (isoleucyl-tRNA synthetase 1)
- GAPDH (glyceraldehyde-3-phosphate dehydrogenase)
- GNAS (GNAS complex locus)
- MAML2 (mastermind like transcriptional coactivator 2)
- CLDN4 (claudin 4)
- POLR2A (RNA polymerase II subunit A)
- BIRC6 (baculoviral IAP repeat containing 6)
- ATP1A4 (ATPase Na+/K+ transporting subunit alpha 4)
- HM13 (histocompatibility minor 13)
- HLA-A (major histocompatibility complex, class I, A)
- TMEM123 (transmembrane protein 123)
- EIF1 (eukaryotic translation initiation factor 1)
- HMGA1 (high mobility group AT-hook 1)
- FBXO11 (F-box protein 11)
- KRT18 (keratin 18)
- P4HA1 (prolyl 4-hydroxylase subunit alpha 1)
- SLC38A1 (solute carrier family 38 member 1)
- GTF2IRD1 (GTF2I repeat domain containing 1)
- CDK13 (cyclin dependent kinase 13)
- EIF2S2 (eukaryotic translation initiation factor 2 subunit beta)
- ARHGAP12 (Rho GTPase activating protein 12)
- RPS24 (ribosomal protein S24)
- TIMP2 (TIMP metallopeptidase inhibitor 2)
- TAF1D (TATA-box binding protein associated factor, RNA polymerase I subunit D)
- CTSD (cathepsin D)
- RPL35A (ribosomal protein L35a)
- ZMYND8 (zinc finger MYND-type containing 8)
- ANKHD1 (ankyrin repeat and KH domain containing 1)
- EHBP1 (EH domain binding protein 1)
- ZCCHC7 (zinc finger CCHC-type containing 7)
- RAB7A (RAB7A, member RAS oncogene family)
- MKLN1 (muskelin 1)
- IFRD1 (interferon related developmental regulator 1)
- GMDS (GDP-mannose 4,6-dehydratase)
- ARID4B (AT-rich interaction domain 4B)
- MYH14 (myosin heavy chain 14)
- ATP1B1 (ATPase Na+/K+ transporting subunit beta 1)
- BZW2 (basic leucine zipper and W2 domains 2)
- P4HB (prolyl 4-hydroxylase subunit beta)
- MED13 (mediator complex subunit 13)
- RPL27A (ribosomal protein L27a)
- LOC112694756 (uncharaterized LOC112694756)
- ZNF207 (zinc finger protein 207)
- SEC31A (SEC31 homolog A, COPII component)
- ACTR2 (actin related protein 2)
- FNBP4 (formin binding protein 4)
- TPT1 (tumor protein, translationally-controlled 1)
- TOB1 (transducer of ERBB2, 1)
- ZNFX1 (zinc finger NFX1-type containing 1)
- RPS25 (ribosomal protein S25)
- STAU1 (staufen double-stranded RNA binding protein 1)
- GARS1 (glycyl-tRNA synthetase 1)
- RPS13 (ribosomal protein S13)
- HERC4 (HECT and RLD domain containing E3 ubiquitin protein ligase 4)
- GFPT1 (glutamine--fructose-6-phosphate transaminase 1)
- INTS6 (integrator complex subunit 6)
- PERP (p53 apoptosis effector related to PMP22)
- MTHFD1L (methylenetetrahydrofolate dehydrogenase (NADP+ dependent) 1 like)
- UBE2H (ubiquitin conjugating enzyme E2 H)
- TNPO3 (transportin 3)
- COPB2 (coat protein complex I subunit beta 2)
- HLA-B (major histocompatibility complex, class I, B)
- LMNA (lamin A/C)
- RCOR1 (REST corepressor 1)
- UBAP2 (ubiquitin associated protein 2)
- KPNB1 (karyopherin subunit beta 1)
- IER3 (immediate early response 3)
- MBNL1 (muscleblind like splicing regulator 1)
- FOSB (FosB proto-oncogene, AP-1 transcription factor subunit)
- PHACTR4 (phosphatase and actin regulator 4)
- CEMIP2 (cell migration inducing hyaluronidase 2)
- NUFIP2 (nuclear FMR1 interacting protein 2)
- FRAS1 (Fraser extracellular matrix complex subunit 1)
- ASH1L (ASH1 like histone lysine methyltransferase)
- TUBB (tubulin beta class I)
- HSPA9 (heat shock protein family A (Hsp70) member 9)
- GCC2 (GRIP and coiled-coil domain containing 2)
- ACBD3 (acyl-CoA binding domain containing 3)
- CD9 (CD9 molecule)
- RPL28 (ribosomal protein L28)
- ATP1B3 (ATPase Na+/K+ transporting subunit beta 3)
- RAB5A (RAB5A, member RAS oncogene family)
- RPL15 (ribosomal protein L15)
- RPLP1 (ribosomal protein lateral stalk subunit P1)
- ARIH1 (ariadne RBR E3 ubiquitin protein ligase 1)
- CAMK2N1 (calcium/calmodulin dependent protein kinase II inhibitor 1)
- PITPNB (phosphatidylinositol transfer protein beta)

Set: Larotrectinib sulfate_SW1417
Larotrectinib sulfate perturbation in SW1417 cell line (Tahoe Therapeutics)
